Organism: Mus musculus
Source: Enrichr library HDSigDB Mouse 2021
Set type: gene signatures collected for Huntington's disease research
Resource: https://www.hdinhd.org/

Genes (178):
Nyap2 Irf3 Arid1b Cse1l Ccdc25 Serpinh1 Stag2 Gfod1 Akap6 Snx16 Api5 Arhgap21 Ehd3 Klhl9 Btaf1 Eif2b2 Rtf1 Leo1 Sptbn1 Calm1 Dync1li1 Pcyt1b Tmem33 Nudt21 Fbxo22
Flna Cdc16 Osbpl9 Rfesd Wdtc1 Ddx6 Lpin2 Exoc2 Dnajc16 Rps15a Cpsf4 Ttc7b Npc2 Gltp Fmn2 Trappc11 Rybp Trio Ndufaf1 Ruvbl2 Sort1 Aurkaip1 Eipr1 Ccar2 Serpinf2
Atg5 Zfx Avl9 Zc3h11a Srp72 Mapk8ip3 U2surp Mast1 Plcxd3 Arhgap1 Sacm1l Ptpn23 Gorasp2 Rala Sec24b Slc7a5 Zer1 Snrk Abcd2 Smarcd1 Sf3b1 Ube2e1 Atcay Mien1 Prkaca
Usp24 Rnf170 Eif4g1 Prkacb Dync1li2 Gspt2 Gmppa Cdk5rap3 Mcrip1 Tmpo Ap3b2 Crnkl1 Tpd52l2 Dhx35 Gstz1 Creb1 Pknox2 Ist1 Pianp Sart3 Dcaf6 Dip2c Xrn2 Rnpep Kif5b
Hspbp1 Dhx38 Fntb Setd3 Ywhae Srsf1 Kif3a P4htm Ica1 Eif4a2 Ssrp1 Sowahc Rars2 Fundc2 Ppp2r5e Mars1 Cab39 Kcnab3 Romo1 Ralgapa1 Acad12 Map2k4 Ptar1 Mkrn2 Naca
Cltc Magi1 Plrg1 Rgs6 Csmd2 Xab2 Snx30 Otub1 Pgm3 Cdh20 Mims2 Alkbh6 Zmym3 Lsm2 Rps10 Dnm2 Grk6 Gabarap Herc1 Chchd2 Ythdc1 Appl1 Vstm2a L1cam Nudt7
Rab1a Ccnt2 Rabggta Dhx30 Rims4 Syt11 Smad2 Pelo Eef1akmt2 Pepd Kcnd1 Tgfbrap1 Psmd2 Chd4 Gps1 Pten Pitpnb Cdc42bpb Prpf38a Hectd1 Gipc1 Dcps Cfdp1 Rab33a Dennd6a
Tecr Srrt Rint1

Gene set: Striatum Protein Module pM19 (Lightyellow) PMID26900923
Study: PMID:26900923
